Set: BRD-K31542390_-666_HT29_6.0_h_10.0_um
Species: Homo sapiens
Database: Harmonizome dataset LINCS L1000 CMAP Signatures of Differentially Expressed Genes for Small Molecules
Set type: small molecule perturbation
Association: gene-small molecule associations by differential expression of gene following small molecule perturbation
Measurement: gene expression by L1000 assay

Increased expression (45):
- 1060P11.3
- ABCB6 (ATP binding cassette subfamily B member 6 (LAN blood group))
- AEBP1 (AE binding protein 1)
- AKR1C1 (aldo-keto reductase family 1 member C1)
- AKR1C2 (aldo-keto reductase family 1 member C2)
- AKR1C3 (aldo-keto reductase family 1 member C3)
- ALB (albumin)
- ALOX5 (arachidonate 5-lipoxygenase)
- AMDHD2 (amidohydrolase domain containing 2)
- BTBD3 (BTB domain containing 3)
- CCNE2 (cyclin E2)
- CD36 (CD36 molecule (CD36 blood group))
- CD59 (CD59 molecule (CD59 blood group))
- CDKN1C (cyclin dependent kinase inhibitor 1C)
- CEBPA (CCAAT enhancer binding protein alpha)
- CIRBP (cold inducible RNA binding protein)
- COL11A1 (collagen type XI alpha 1 chain)
- CPA3 (carboxypeptidase A3)
- CRISPLD2 (cysteine rich secretory protein LCCL domain containing 2)
- CYB5R1 (cytochrome b5 reductase 1)
- DTL (denticleless E3 ubiquitin protein ligase adapter)
- DUSP1 (dual specificity phosphatase 1)
- DUSP6 (dual specificity phosphatase 6)
- EPHX1 (epoxide hydrolase 1)
- FXYD3 (FXYD domain containing ion transport regulator 3)
- GNAS (GNAS complex locus)
- HERC5 (HECT and RLD domain containing E3 ubiquitin protein ligase 5)
- IFI6 (interferon alpha inducible protein 6)
- IFIT1 (interferon induced protein with tetratricopeptide repeats 1)
- LEF1 (lymphoid enhancer binding factor 1)
- LMNA (lamin A/C)
- MGP (matrix Gla protein)
- MSH6 (mutS homolog 6)
- PI3 (peptidase inhibitor 3)
- PSAP (prosaposin)
- PTPN6 (protein tyrosine phosphatase non-receptor type 6)
- RFC2 (replication factor C subunit 2)
- RRAGD (Ras related GTP binding D)
- RUFY3 (RUN and FYVE domain containing 3)
- RXYLT1 (ribitol xylosyltransferase 1)
- SFN (stratifin)
- TMEM45A (transmembrane protein 45A)
- TNFSF10 (TNF superfamily member 10)
- TPPP3 (tubulin polymerization promoting protein family member 3)
- TYMP (thymidine phosphorylase)

Decreased expression (54):
- ASPM (assembly factor for spindle microtubules)
- ATF1 (activating transcription factor 1)
- AURKA (aurora kinase A)
- AXIN1 (axin 1)
- BASP1 (brain abundant membrane attached signal protein 1)
- BTG1 (BTG anti-proliferation factor 1)
- C6orf62 (chromosome 6 open reading frame 62)
- CAV1 (caveolin 1)
- CCND2 (cyclin D2)
- CENPA (centromere protein A)
- CENPE (centromere protein E)
- CENPF (centromere protein F)
- CIT (citron rho-interacting serine/threonine kinase)
- CKS2 (CDC28 protein kinase regulatory subunit 2)
- COL4A5 (collagen type IV alpha 5 chain)
- DLGAP5 (DLG associated protein 5)
- DNAJB1 (DnaJ heat shock protein family (Hsp40) member B1)
- EGFR (epidermal growth factor receptor)
- EREG (epiregulin)
- ESRP1 (epithelial splicing regulatory protein 1)
- EXT1 (exostosin glycosyltransferase 1)
- FAM193A (family with sequence similarity 193 member A)
- FCGBP (Fc gamma binding protein)
- FHOD3 (formin homology 2 domain containing 3)
- GPSM2 (G protein signaling modulator 2)
- HOXA10 (homeobox A10)
- INTS3 (integrator complex subunit 3)
- LAMB1 (laminin subunit beta 1)
- LCN2 (lipocalin 2)
- LPAR1 (lysophosphatidic acid receptor 1)
- MET (MET proto-oncogene, receptor tyrosine kinase)
- NR2F2 (nuclear receptor subfamily 2 group F member 2)
- NRIP1 (nuclear receptor interacting protein 1)
- NRP1 (neuropilin 1)
- OGT (O-linked N-acetylglucosamine (GlcNAc) transferase)
- OLFM4 (olfactomedin 4)
- PAMR1 (peptidase domain containing associated with muscle regeneration 1)
- PCSK1 (proprotein convertase subtilisin/kexin type 1)
- PDGFD (platelet derived growth factor D)
- PFKFB3 (6-phosphofructo-2-kinase/fructose-2,6-biphosphatase 3)
- PHLDA1 (pleckstrin homology like domain family A member 1)
- PSRC1 (proline and serine rich coiled-coil 1)
- PTCH1 (patched 1)
- RAD21 (RAD21 cohesin complex component)
- RGS1 (regulator of G protein signaling 1)
- RNF4 (ring finger protein 4)
- RREB1 (ras responsive element binding protein 1)
- SOX4 (SRY-box transcription factor 4)
- TFPI2 (tissue factor pathway inhibitor 2)
- TOP2A (DNA topoisomerase II alpha)
- TOX3 (TOX high mobility group box family member 3)
- UBE3C (ubiquitin protein ligase E3C)
- ZMYND8 (zinc finger MYND-type containing 8)
- ZNF217 (zinc finger protein 217)
